Organism: Homo sapiens
Source: Harmonizome dataset Tahoe Therapeutics Tahoe 100M Perturbation Atlas
Set type: drug perturbation
Association: gene-drug perturbation associations by differential expression of gene following drug perturbation
Measurement: gene expression by RNA-seq

Increased expression (100):
HSPA5 HSP90AB1 P4HA1 RNF145 NUP58 GOLGA4 NPM1 USP3 PPP2R2A ERO1A PUM2 WAC HSP90B1 RBPJ KDM6A PDE4B NAMPT TAF1D ANXA1 GARS1 EREG KDM3A OGA TBL1XR1 FAR1
SREK1 TOP1 BBX KMT2C NCKAP1 COG5 RLF STRN3 PTBP2 PPP2R5E DDIT4 HILPDA NPEPPS BIRC3 CHD1 MXI1 WDR43 RAB6A DHX15 MARCHF6 YTHDC1 EIF3A HSPA8 CDC73 RBM39
ZNF292 UBA6 TOP2B EEF1A1 UBR5 HSPA9 RUNX2 ZFAND3 PSME4 SFPQ BTAF1 DYRK1A CSDE1 HNRNPDL MAP3K2 FHIP1A MARK3 ESYT2 TFG ABI1 PPP1CB ADAM9 SLMAP EWSR1 GFPT1
HNRNPA1 MTHFD2 CCNY TFRC ARHGEF7 PSMD14 PNISR ERRFI1 HERC3 RICTOR ADAM17 IPO7 RAD23B MATR3 ELP2 CKAP5 ANXA5 UBA2 PAFAH1B1 ARRDC3 MED13L CTNNA1 TES TNFRSF10B ACBD3

Decreased expression (100):
- CD55 (CD55 molecule (Cromer blood group))
- HMGA2 (high mobility group AT-hook 2)
- ACTG1 (actin gamma 1)
- EGR1 (early growth response 1)
- EGFR (epidermal growth factor receptor)
- IMMP2L (inner mitochondrial membrane peptidase subunit 2)
- RAD51B (RAD51 paralog B)
- RCOR1 (REST corepressor 1)
- GPRC5A (G protein-coupled receptor class C group 5 member A)
- VCL (vinculin)
- GAPDH (glyceraldehyde-3-phosphate dehydrogenase)
- FHIT (fragile histidine triad diadenosine triphosphatase)
- HSP90AA1 (heat shock protein 90 alpha family class A member 1)
- LAMA4 (laminin subunit alpha 4)
- ITGA2 (integrin subunit alpha 2)
- FLOT1 (flotillin 1)
- SLC2A1 (solute carrier family 2 member 1)
- CD9 (CD9 molecule)
- CUX1 (cut like homeobox 1)
- FRAS1 (Fraser extracellular matrix complex subunit 1)
- ANXA2 (annexin A2)
- DOCK5 (dedicator of cytokinesis 5)
- ATXN1 (ataxin 1)
- TPT1 (tumor protein, translationally-controlled 1)
- LAMB3 (laminin subunit beta 3)
- EZR (ezrin)
- RPS8 (ribosomal protein S8)
- FERMT1 (FERM domain containing kindlin 1)
- RPLP1 (ribosomal protein lateral stalk subunit P1)
- PPP3CA (protein phosphatase 3 catalytic subunit alpha)
- RPL35A (ribosomal protein L35a)
- MPRIP (myosin phosphatase Rho interacting protein)
- RPS6 (ribosomal protein S6)
- EMP1 (epithelial membrane protein 1)
- NCEH1 (neutral cholesterol ester hydrolase 1)
- MTAP (methylthioadenosine phosphorylase)
- NTSR1 (neurotensin receptor 1)
- LOC102724023 (glutamine amidotransferase class 1 domain containing 3B)
- ITPKC (inositol-trisphosphate 3-kinase C)
- CCSER1 (coiled-coil serine rich protein 1)
- FHL2 (four and a half LIM domains 2)
- IER3 (immediate early response 3)
- RBM25 (RNA binding motif protein 25)
- VTI1A (vesicle transport through interaction with t-SNAREs 1A)
- PTMA (prothymosin alpha)
- EHBP1 (EH domain binding protein 1)
- CMIP (c-Maf inducing protein)
- CDK13 (cyclin dependent kinase 13)
- SEPTIN9 (septin 9)
- RPS29 (ribosomal protein S29)
- ANKRD17 (ankyrin repeat domain 17)
- EXOC4 (exocyst complex component 4)
- NAALADL2 (N-acetylated alpha-linked acidic dipeptidase like 2)
- ACTN4 (actinin alpha 4)
- PHF14 (PHD finger protein 14)
- EFNB2 (ephrin B2)
- SMAD3 (SMAD family member 3)
- SYNE2 (spectrin repeat containing nuclear envelope protein 2)
- ITGB4 (integrin subunit beta 4)
- SLCO1B3-SLCO1B7 (SLCO1B3-SLCO1B7 readthrough)
- TNS3 (tensin 3)
- RABGEF1 (RAB guanine nucleotide exchange factor 1)
- BCL2L1 (BCL2 like 1)
- RPS19 (ribosomal protein S19)
- TMSB10 (thymosin beta 10)
- NUP50 (nucleoporin 50)
- RPS12 (ribosomal protein S12)
- GPC5 (glypican 5)
- HMGA1 (high mobility group AT-hook 1)
- JARID2 (jumonji and AT-rich interaction domain containing 2)
- ZSWIM6 (zinc finger SWIM-type containing 6)
- TPM4 (tropomyosin 4)
- SH3RF2 (SH3 domain containing ring finger 2)
- AKAP13 (A-kinase anchoring protein 13)
- RPL32 (ribosomal protein L32)
- POTEF (POTE ankyrin domain family member F)
- ZFP36L1 (ZFP36 like 1 zinc finger CCCH-type)
- ANK3 (ankyrin 3)
- PATJ (PATJ crumbs cell polarity complex component)
- EIF4G3 (eukaryotic translation initiation factor 4 gamma 3)
- GATAD2A (GATA zinc finger domain containing 2A)
- TRAF3 (TNF receptor associated factor 3)
- BPTF (bromodomain PHD finger transcription factor)
- PHLDA1 (pleckstrin homology like domain family A member 1)
- PKM (pyruvate kinase M1/2)
- PABPC1 (poly(A) binding protein cytoplasmic 1)
- ITGA6 (integrin subunit alpha 6)
- RPL34 (ribosomal protein L34)
- LMNA (lamin A/C)
- EXT1 (exostosin glycosyltransferase 1)
- HERC4 (HECT and RLD domain containing E3 ubiquitin protein ligase 4)
- ABR (ABR activator of RhoGEF and GTPase)
- SCFD1 (sec1 family domain containing 1)
- RPL37A (ribosomal protein L37a)
- SGPP2 (sphingosine-1-phosphate phosphatase 2)
- MCL1 (MCL1 apoptosis regulator, BCL2 family member)
- CLIP2 (CAP-Gly domain containing linker protein 2)
- PCNX4 (pecanex 4)
- LRBA (LPS responsive beige-like anchor protein)
- SGMS2 (sphingomyelin synthase 2)

Set: Bosentan (hydrate)_SW48
Bosentan (hydrate) perturbation in SW48 cell line (Tahoe Therapeutics)
